Gene set: CPC013 HT29 6H-BRD-K64606589-10.0
Species: Homo sapiens
Database: Enrichr library LINCS L1000 Chem Pert
Set type: genes differentially expressed after treatment with a drug or compound
Resource: https://clue.io/

Up-regulated or higher (68):
- ACKR4 (atypical chemokine receptor 4)
- ACOX1 (acyl-CoA oxidase 1)
- ADAM20 (ADAM metallopeptidase domain 20)
- AKR1C2 (aldo-keto reductase family 1 member C2)
- ALAD (aminolevulinate dehydratase)
- ALDH18A1 (aldehyde dehydrogenase 18 family member A1)
- ANKRA2 (ankyrin repeat family A member 2)
- APOC4 (apolipoprotein C4)
- APOE (apolipoprotein E)
- APOOL (apolipoprotein O like)
- ARHGAP28 (Rho GTPase activating protein 28)
- ARL4C (ARF like GTPase 4C)
- ASGR2 (asialoglycoprotein receptor 2)
- ATF4 (activating transcription factor 4)
- ATF5 (activating transcription factor 5)
- ATXN2L (ataxin 2 like)
- BAX (BCL2 associated X, apoptosis regulator)
- BFSP2 (beaded filament structural protein 2)
- C1QTNF1 (C1q and TNF related 1)
- CCKBR (cholecystokinin B receptor)
- CCNA1 (cyclin A1)
- CD200 (CD200 molecule)
- CDKL3 (cyclin dependent kinase like 3)
- CHST1 (carbohydrate sulfotransferase 1)
- COCH (cochlin)
- COL18A1 (collagen type XVIII alpha 1 chain)
- COL1A1 (collagen type I alpha 1 chain)
- COPZ2 (coat protein complex I subunit zeta 2)
- CPN2 (carboxypeptidase N subunit 2)
- CPNE6 (copine 6)
- CRISP1 (cysteine rich secretory protein 1)
- DMTN (dematin actin binding protein)
- DNMT3L (DNA methyltransferase 3 like)
- DST (dystonin)
- EPB41L1 (erythrocyte membrane protein band 4.1 like 1)
- ESRRA (estrogen related receptor alpha)
- ETV2 (ETS variant transcription factor 2)
- FAM182B (family with sequence similarity 182 member B)
- GADD45A (growth arrest and DNA damage inducible alpha)
- GHR (growth hormone receptor)
- GJB5 (gap junction protein beta 5)
- GK (glycerol kinase)
- GNAI3 (G protein subunit alpha i3)
- GNAQ (G protein subunit alpha q)
- GP9 (glycoprotein IX platelet)
- GULP1 (GULP PTB domain containing engulfment adaptor 1)
- HSPH1 (heat shock protein family H (Hsp110) member 1)
- IKBKB (inhibitor of nuclear factor kappa B kinase subunit beta)
- IKBKE (inhibitor of nuclear factor kappa B kinase subunit epsilon)
- ISOC1 (isochorismatase domain containing 1)
- ITGA2 (integrin subunit alpha 2)
- ITGB3 (integrin subunit beta 3)
- KLHL35 (kelch like family member 35)
- KYAT3 (kynurenine aminotransferase 3)
- MAP3K4 (mitogen-activated protein kinase kinase kinase 4)
- NR2F6 (nuclear receptor subfamily 2 group F member 6)
- PAGR1 (PAXIP1 associated glutamate rich protein 1)
- PMPCA (peptidase, mitochondrial processing subunit alpha)
- PNLIPRP2 (pancreatic lipase related protein 2 (gene/pseudogene))
- RARB (retinoic acid receptor beta)
- SDHAF3 (succinate dehydrogenase complex assembly factor 3)
- SLC11A2 (solute carrier family 11 member 2)
- ST3GAL6 (ST3 beta-galactoside alpha-2,3-sialyltransferase 6)
- TEDC2 (tubulin epsilon and delta complex 2)
- TJP1 (tight junction protein 1)
- TRIM2 (tripartite motif containing 2)
- ZNF451 (zinc finger protein 451)
- ZNF586 (zinc finger protein 586)

Down-regulated or lower (46):
DNAJC4, DMAC2L, CD44, ELAVL1, METRN, DHDDS, ABCC5, ENOPH1, BMP7, CSN2, RFX5, JMJD6, DEGS1, NIPSNAP1, HILPDA, FBXO42, ACTR5, AKAP13, GPR137, IFNA2, PCM1, NOS3, MTCL1, CEP57, CBS,
AASDHPPT, STAT5B, CR2, CYP2A7P1, PNMA2, PUS7L, KRT19P2, PCMT1, CADM4, SMNDC1, GPR161, TMCO1, PRR15L, ALDH3A2, CACNA1I, COMMD8, CUL9, CHL1, HFE, ITCH, EXOSC4
